Organism: Homo sapiens
Source: Harmonizome dataset LINCS L1000 CMAP CRISPR Knockout Consensus Signatures
Set type: gene perturbation
Association: gene-gene associations by differential expression of gene A following perturbation of gene B
Measurement: gene expression by L1000 assay

Increased expression (250):
DNMT3A, RPS4Y1, SORL1, S100A8, EIF1AY, PUF60, HBB, PAK1, SERPINB9, SLC15A2, KDM5D, GCA, KIF20A, MPO, S100A9, DCK, SLC2A5, CASP2, GIMAP4, LMNB1, LGALS13, CPA3, MRPL19, LAPTM5, CCNA2,
CCL14, SCGB1A1, TSPAN6, RAD51AP1, TACSTD2, SLC22A4, POLE2, COMMD8, BCAT1, DAZAP2, ANXA3, CD200, TAL1, GNE, NTS, MALL, ALOX5, COMMD10, AUTS2, LTA4H, TFEC, PRDX2, GIMAP6, CPOX, SAMSN1,
MAL, MS4A4A, TAF9B, GLUL, RGCC, DPYD, TM6SF1, CETN2, CLNS1A, NDUFB6, NUSAP1, GPR65, CNOT8, ERG, SUMO3, PSMD5, RHOA, TMSB15A, RBBP4, TREM1, MS4A3, IL18, TLR1, CA2, MED28,
PRIM1, ATG5, DEPDC1, GAPDH, MNDA, CLEC5A, PCLAF, ARHGDIB, SPINK5, CLDN10, RPA3, AQP1, ABHD17B, TCEA1, HMMR, STOM, IGSF6, HMGB1, BCL11A, NQO2, ALOX5AP, CTSZ, EML4, TRAM1, EXOC5,
NUDT21, MRPL42, LY75, CYP4B1, PTK2, MSR1, SELENBP1, VSIG4, SLC2A4RG, ST3GAL6, PCTP, APEX1, TADA2A, TGFBR2, NCAPD3, DLGAP5, SELL, LAMP3, ZNF22, PXDN, TLR2, CD40, ELANE, EFEMP1, NUP37,
DHCR7, MBD1, ST6GALNAC5, KRT13, CD59, OLR1, ANP32A, ABHD10, PGD, TFDP1, LAPTM4B, ACTB, NNMT, LYPLA1, RCBTB2, YBX3, MYB, ADAM28, C1QB, DEPP1, GRHPR, EAPP, MRPL16, SSR3, FOLR1,
CHEK1, SET, KIF23, H1-0, SPC25, RCN2, TPK1, KIF18A, SRP9, FZD6, SCEL, CNN3, WFDC2, E2F8, LTF, PRPF4, HBD, EAF2, HPGD, ALDH5A1, SAP30, B3GNT2, RPS6KA2, DDX3Y, MRPL48,
FCGR2A, S1PR1, CNOT4, RPL35, IMPA2, ANOS1, RNF14, CSTA, SELENOT, MUC16, SNRPB, MAD2L1, ZNF107, PRDX6, ACSM3, B3GALNT1, UNC119B, MDFIC, CD69, OTULINL, GALNT12, REEP5, FBXO5, ARAP3, SPA17,
SLC35A5, FKBP5, TMOD3, HIPK3, BANK1, HSDL2, HACD3, TTK, PITX3, HIKESHI, MAPK14, MARCO, MCM6, GEMIN2, SFTPD, PRIM2, COX7B, HP, PSMD10, GAP43, LPAR6, CD53, CYP2B6, SLC7A7, NEK2,
HSPD1, CRIP2, MAP3K1, CAPRIN1, SCP2, TGM2, TPRKB, OIP5, NMU, INSIG1, RAPGEF5, MERTK, KIF15, WDHD1, CCNE2, STOML2, MECOM, ACAD8, DEPTOR, CHI3L1, CETN3, TOMM22, PTBP3, CD1D, FGFR3

Decreased expression (250):
TM9SF3, GOLGA8A, IFIT1, AMDHD2, ISG15, XIC, SPINK1, IFI27, SLC38A1, MX1, GPNMB, MBL2, HSPA1A, PDZRN3, PEG10, SEMA3C, AKR1B10, IPO13, IFI6, TENT5A, DSP, LGALS3BP, COL16A1, CTSA, IGFBP5,
CRYAB, IER5, AZGP1, CCL20, FOSB, GOLGA8H, APOD, SCG5, MIR22HG, AKAP12, RRAGC, HERC6, MX2, COL7A1, DUSP5, FTH1, MICAL1, PKD1P1, LMNA, NCAM1, SERPINB2, STK10, DDX3X, KRT14, IFIT3,
LONP2, CFB, ENAH, ACADVL, DEGS1, GPR137B, PLK2, GBA1LP, ECM1, KLF6, TUFT1, AKR1C1, PPP1R15A, CLTB, HMOX1, PIEZO1, PEG3, LUM, KLF4, KANK1, TOX3, SOX9, ZMAT3, HSPB8, PDE4DIP,
QPCT, CTSD, HSD17B2, ANGPTL2, TFF1, ZNF91, TAP1, ABAT, TYMP, ADAMTS5, AMOTL2, ZIC1, MATN2, PARP12, IRS1, AKR1C2, KIF5B, CLIP2, MXRA5, PLD3, SNAI2, STAT1, SPATA20, LCN2, STAG2,
SIK1, CRISPLD2, NPIPA1, GDF15, LPCAT1, BRD2, S100P, CEL, VNN1, CTSK, NOTCH2NLA, PGAM1, QSOX1, OSR2, SKIC2, USP7, INAVA, BMP2, SLC7A5, HOMER1, PSMB8, TBX3, GLOD4, PDGFRA, EFHD2,
BASP1, TXLNA, SFRP4, PHLDA2, VEGFA, HMGCS2, ZC3H12A, DNAJB2, JUNB, MMP3, SCPEP1, DDX60, JMJD6, IFI44L, PXDC1, STC1, ATP6V0A1, CLCN7, GPX3, PLOD2, CDKN1A, SOWAHC, TNFRSF12A, SGK1, TPD52,
PIM1, NOTCH1, MAPKBP1, COL14A1, GEM, TICAM1, NAPA, KDM6B, MITF, DCN, IFI35, ITFG1, MAZ, ITGAV, STK26, MAPK6, PHF1, IFIH1, MVP, MYO6, SLC16A6, NPDC1, SFXN3, IGHMBP2, RTN2,
MMP7, CD36, UBE2L6, MAF, ATG2A, WBP1L, INA, HLA-C, TMEM45A, PERP, KYNU, DNAJC12, TRIO, KMT5B, NUPR1, SQSTM1, BTAF1, SEMA5A, UBE2S, MMP9, PSCA, PILRB, SULT1C2, NEAT1, OGN,
MAFB, SCUBE2, CXCL13, IFRD1, CALML5, LAMB3, GADD45A, ABL1, DGKZ, OAS1, CDH3, DAPK3, KRT7, SPOCK1, MED15, SCAMP4, PCBP4, BRD4, TRIB1, TSPAN8, BST2, COL6A3, GPX2, EIF1AX, TRIM8,
PDZK1IP1, SATB2, BBX, VPS4B, TNFAIP3, SCGB2A2, PDXDC1, ATP13A3, MAP7D1, NKX2-2, DVL1, PFKP, RNF126, ADM, SMTN, CLN3, ABCA2, RND3, POFUT2, GRINA, KCND3, DCX, SRRM2, COL9A2, AHNAK

Set: RNF112
ring finger protein 112. This gene encodes a member of the RING finger protein family of transcription factors. The protein is primarily expressed in brain. The gene is located within the Smith-Magenis syndrome region on chromosome 17. [provided by RefSeq, Jul 2008] (NCBI Entrez Gene Database, 7732)
Link: https://ncbi.nlm.nih.gov/gene/7732
